Gene list: FOXO1 KO MOUSE GSE36948 CREEDSID GENE 2493
Species: Mus musculus
Database: Enrichr library TF Perturbations Followed by Expression
Study: GSE36948
Set type: genes differentially expressed after knockdown, knockout, mutation or overexpression of the named gene
Resource: http://www.ncbi.nlm.nih.gov/geo/

Up-regulated or higher (230):
Fgfr1op2, Cox20, C2, Tmem160, Rabac1, Sumo3, B3galt6, Igf2, H2ac7, Opa3, Camk1, C1qb, Tmem205, Tesk1, Pam16, Sstr1, Ndufa6, H4c9, Basp1, H2bc14, S100a13, Slc39a10, Pno1, Ube2e1, RNA28S5,
Dynlt3, Rnaseh2c, Pdcd2l, Alkbh7, Avp, Cox5b, Fam162a, Mrps24, Nms, Ino80b, Taf1d, Strap, Baalc, Afg1l, Ramac, Dennd10, Abhd17a, Rgs10, Scand1, Trnp1, Gpn2, Ddn, Rtn2, Mrps30, Dusp28,
Cdk5rap1, Gng13, C1qc, Ptp4a1, Rusc2, Sec61b, Spock3, Ap2s1, Fam181b, Psmc3ip, Cnpy2, Ndufb5, Trappc6a, Atp6v1g1, Trnau1ap, Magoh, Mcrip2, Gfap, Uba3, Mrpl30, Enho, Lgals1, Ap1s1, Ginm1, Ccl17,
Stard10, Rundc3a, Gdpd3, Snrpf, Txnl4a, Anxa5, Mapre1, Bloc1s4, Dedd2, Uqcrc1, Stmn4, Metrn, Agpat3, H2az1, Cxcl14, mt-Nd4l, Rnd2, Dctn3, Ghitm, Selenow, Srsf12, Nosip, Hjurp, Cox6c, Rpa3,
Pts, Tpgs1, Pals2, RPS4XP3, Uap1l1, Inafm1, Fbxl15, Serp1, Tmem238, Rps27l, Cbr3, Ttc27, H2bc15, Kcne5, Glrx, Tax1bp1, Rps10, H2az2, H2ac20, Tst, Nenf, Tmed2, Mvb12a, Oxld1, Spcs3,
Gpr19, Aimp1, Ptms, Timm50, H4c12, Prpf38b, Ppp1r35, Rps26, Etfrf1, Stmn3, Nkx6-2, Alg1, Lsm4, Acaa2, H4c11, Nat14, Cavin3, Nr6a1, Exosc5, Macrod1, Coa6, Mc4r, Cox7a2l, Pigx, Hspa5,
Prrt4, Sdhaf1, Bckdhb, C12ORF57, Hint2, Lcmt1, Tmem126b, Selenof, Ramp1, Uchl5, Rprml, Yif1b, Eef1akmt1, Schip1, Ip6k2, Hmox2, H2ac13, Mrpl16, Psmd14, Anapc13, Aldh1a1, Phgdh, Trmt10c, Pcbd2, Prkcg,
Polr1f, Smarcd3, Zmat5, Crhbp, Acot13, Sspn, H2ac15, Slc7a14, Polr2f, Usp29, C1qtnf4, Mrpl54, Lgmn, Ccdc124, Ostf1, Snhg12, Agtrap, H2ac12, Nme3, Ccdc90b, Mrpl52, Chmp5, Alas2, Mroh7, H2bc9,
Necap2, Fos, Gpr135, Spr, Junb, Mrpl53, Sap30, Tmem242, H2bc7, Dnlz, Med30, Timp4, Emc8, Arf5, Commd5, Dtnbp1, Higd1a, Pin4, Pdcd2, Vps36, Chpt1, Rgcc, Tmem50a, Etfa, Siva1,
Atrip, Pla2g7, Sptssa, Rgs5, Apoc1

Down-regulated or lower (261):
Aatk, Abhd14b, Ackr1, Adgra3, Agrn, Agrp, Ahdc1, Akap8l, Aph1b, Apoa2, Arhgef11, Arl8a, Armcx2, Atad3a, Atf4, Atg16l2, Atp13a1, Atp1b2, Atp2c1, Atp6v1b2, Atp7a, Atxn1, Atxn2, Bicral, Cacna1a,
Capn5, Carmil3, Cc2d1a, Cckbr, Cd47, Cdh15, Celsr3, Cep131, Cep164, Cercam, Cfp, Chrd, Clasrp, Cldn11, Cmip, Cmtr1, Col16a1, Col4a1, Col4a2, Copa, Coro1c, Creg2, Cspg5, Csrnp1, Csrp1,
Cyth3, Dctn1, Dennd6b, Dlg5, Dlk1, Dlx1, Dnajc3, Dpagt1, Dusp7, Dync1h1, Dynlrb2, Dzip1l, Ebp, Eif2ak2, Eno2, Erich5, Ern2, Etnk2, Exoc7, Fam222b, Fam3a, Fbxo10, Fbxo41, Fbxo46, Fcer1g,
Fgf1, Firre, Flt1, Fmn2, Frmd4a, Frmpd3, Fstl4, Fyco1, Gab1, Gal, Gbp3, Ghrh, Gigyf1, Glg1, Glt8d1, Gm21992, Gmds, Gpc1, Gpr107, Gpr17, Gramd4, Grn, Gtf3c2, Gtpbp2, Hapln4,
Hcfc1, Hdac7, Herc2, Hirip3, Hr, Ifit3, Ifitm3, Igdcc4, Ina, Ints1, Iqsec3, Itpr1, Kcnb1, Klc1, Klhdc10, Klhl17, Kmt2a, Kmt2d, Kmt5c, Lemd2, Lgals3bp, Lrrc45, Ltbp4, Maged1, Magee1,
Map4k2, Mast3, Mecp2, Med12, Meg3, Mfsd2a, Mgat3, Miat, Mro, Mroh1, Mrps12, MT-CYB, Mtcl3, Myo9b, Nav1, Ncam1, Neat1, Nhsl2, Nisch, Noc2l, Npr2, Npy, Nrbp2, Nrdc, Nsf,
Nudt19, Nup210, Ocrl, Osbpl6, Pde4dip, Per2, Phactr4, Pi4ka, Picalm, Pigq, Pik3r4, Pnisr, Pnma8a, Pnpla6, Polrmt, Prdm2, Prdx2, Prelp, Prf1, Pkd1, Prr3, Psmd8, Rab5b, Rab6b, Raf1,
Rapgefl1, Pan2, Rev3l, Rgl2, Rgs11, Rgs9, Rhbdf1, Rhbdl2, Rnf166, Rnf44, Rnpepl1, Rpl29, Rpn2, Rps15a, Rsph1, S100a8, Scaf8, Scap, Sec16a, Selenon, Sema4b, Setd1a, Setd1b, Sh3pxd2b, Sirt4,
Slc25a17, Slc2a1, Slc32a1, Slc6a11, Slc6a3, Snapc4, Snhg11, Sorcs3, Sox10, Spata7, Sppl2b, Srrm2, Srrt, Srsf4, Srsf5, Ssrp1, St8sia2, Stard9, Stim1, Stimate, Stk36, Stxbp2, Sympk, Syn1, Syne4,
Syt4, Syvn1, Tagln2, Me1, Tchp, Tenm4, Tfdp1, Tmem130, Tmem200b, Tmem219, Tns3, Tomm22, Tra2a, Trpc2, Tspoap1, Ttc4, Ttr, Ttyh3, Tubb4b, Uap1, Ube2o, Ube3d, Ubr5, Unc13b, Usp28,
Vamp2, Wasf1, Wnk2, Wsb1, Ywhae, Zbtb20, Zfhx2, Zfp512b, Zswim8, Zxda, Zyx
